Set: Ornidazole_NCI-H460
Species: Homo sapiens
Database: Harmonizome dataset Tahoe Therapeutics Tahoe 100M Perturbation Atlas
Description: Ornidazole perturbation in NCI-H460 cell line (Tahoe Therapeutics)
Set type: drug perturbation
Association: gene-drug perturbation associations by differential expression of gene following drug perturbation
Measurement: gene expression by RNA-seq

Increased expression (100):
EFNA5, NAMPT, CDH11, ASPH, TRIO, GDA, TXNRD1, EPB41L3, PCBP3, GBE1, CYP1B1, NRCAM, PTGR1, PSD3, RASSF8, SLC39A8, NEK7, MYOF, LIMCH1, PGK1, GRAMD1B, MFF, PTPN12, SERPINB2, NALF1,
CTSC, FAM13A, AGFG1, ADAMTS6, FNDC3B, LAMC1, SMYD3, FLNB, ZNF292, OGA, HIF1A, NPAS2, PJA2, SAMD4A, AVL9, WDFY2, IGF2BP3, TNPO1, DCBLD2, MGAT5, SLC25A37, RTN4, CDC42BPA, PDE10A, TMX4,
PYGL, ERRFI1, SLC7A2, TBC1D8, ESYT2, MKI67, CHD1L, TNFRSF19, BRWD3, COL4A5, TM4SF1, PTEN, GPAT3, PRKD3, CENPF, CSNK1A1, NGLY1, TFPI, PHF20, RERE, PRRC2C, COL4A6, TGFBI, KMT2E, ENAH,
SBF2, MTR, RPL4, ACTR2, GIGYF2, HNRNPU, HSPA8, TNIP1, ANKRD28, PRKACB, SUB1, BDNF, USP9X, SLC7A11, TPM3, SEPTIN10, ATXN1, SEMA3A, GPRIN3, NFE2L2, ARHGAP29, RAB3B, LUC7L3, RPL3, ANO6

Decreased expression (100):
- CD55 (CD55 molecule (Cromer blood group))
- HSP90B1 (heat shock protein 90 beta family member 1)
- FN1 (fibronectin 1)
- FTH1 (ferritin heavy chain 1)
- PDE3A (phosphodiesterase 3A)
- HSPA5 (heat shock protein family A (Hsp70) member 5)
- EEF2 (eukaryotic translation elongation factor 2)
- P4HB (prolyl 4-hydroxylase subunit beta)
- GAPDH (glyceraldehyde-3-phosphate dehydrogenase)
- PM20D1 (peptidase M20 domain containing 1)
- RPS6 (ribosomal protein S6)
- ABL2 (ABL proto-oncogene 2, non-receptor tyrosine kinase)
- IGFBP3 (insulin like growth factor binding protein 3)
- ZC3HAV1 (zinc finger CCCH-type containing, antiviral 1)
- VCL (vinculin)
- SOD2 (superoxide dismutase 2)
- SMOC1 (SPARC related modular calcium binding 1)
- FNDC3A (fibronectin type III domain containing 3A)
- ARIH1 (ariadne RBR E3 ubiquitin protein ligase 1)
- SMAD2 (SMAD family member 2)
- P3H2 (prolyl 3-hydroxylase 2)
- CDH13 (cadherin 13)
- ATP1B3 (ATPase Na+/K+ transporting subunit beta 3)
- ADGRD1 (adhesion G protein-coupled receptor D1)
- NR4A2 (nuclear receptor subfamily 4 group A member 2)
- FTL (ferritin light chain)
- VIM (vimentin)
- CANX (calnexin)
- HERC4 (HECT and RLD domain containing E3 ubiquitin protein ligase 4)
- RPLP1 (ribosomal protein lateral stalk subunit P1)
- SCD (stearoyl-CoA desaturase)
- BASP1 (brain abundant membrane attached signal protein 1)
- MCL1 (MCL1 apoptosis regulator, BCL2 family member)
- ZSWIM6 (zinc finger SWIM-type containing 6)
- DPP10 (dipeptidyl peptidase like 10)
- PRKN (parkin RBR E3 ubiquitin protein ligase)
- BZW1 (basic leucine zipper and W2 domains 1)
- EGR1 (early growth response 1)
- PDIA4 (protein disulfide isomerase family A member 4)
- LSAMP (limbic system associated membrane protein)
- PDIA3 (protein disulfide isomerase family A member 3)
- POTEF (POTE ankyrin domain family member F)
- PTPRM (protein tyrosine phosphatase receptor type M)
- RHOB (ras homolog family member B)
- PDLIM5 (PDZ and LIM domain 5)
- EPHA4 (EPH receptor A4)
- LOC112694756 (uncharaterized LOC112694756)
- PCBP2 (poly(rC) binding protein 2)
- DHRSX (dehydrogenase/reductase X-linked)
- HSPD1 (heat shock protein family D (Hsp60) member 1)
- TPT1 (tumor protein, translationally-controlled 1)
- PITPNC1 (phosphatidylinositol transfer protein cytoplasmic 1)
- OASL (2'-5'-oligoadenylate synthetase like)
- MAP7 (microtubule associated protein 7)
- WARS1 (tryptophanyl-tRNA synthetase 1)
- AUTS2 (activator of transcription and developmental regulator AUTS2)
- IL6 (interleukin 6)
- RAB7A (RAB7A, member RAS oncogene family)
- CALR (calreticulin)
- ERO1A (endoplasmic reticulum oxidoreductase 1 alpha)
- NR4A3 (nuclear receptor subfamily 4 group A member 3)
- SVIL (supervillin)
- RPS4X (ribosomal protein S4 X-linked)
- FLNA (filamin A)
- RPL35A (ribosomal protein L35a)
- NR4A1 (nuclear receptor subfamily 4 group A member 1)
- HNRNPC (heterogeneous nuclear ribonucleoprotein C)
- S100A6 (S100 calcium binding protein A6)
- CITED2 (Cbp/p300 interacting transactivator with ED-rich tail 2)
- INTS6 (integrator complex subunit 6)
- BSG (basigin (Ok blood group))
- EEF1G (eukaryotic translation elongation factor 1 gamma)
- CADM2 (cell adhesion molecule 2)
- CUX1 (cut like homeobox 1)
- EXT1 (exostosin glycosyltransferase 1)
- CHD1 (chromodomain helicase DNA binding protein 1)
- TMSB10 (thymosin beta 10)
- RPS19 (ribosomal protein S19)
- IARS1 (isoleucyl-tRNA synthetase 1)
- OXSR1 (oxidative stress responsive kinase 1)
- HYOU1 (hypoxia up-regulated 1)
- NABP1 (nucleic acid binding protein 1)
- AEBP2 (AE binding protein 2)
- TOB1 (transducer of ERBB2, 1)
- OGDH (oxoglutarate dehydrogenase)
- ATF4 (activating transcription factor 4)
- FAM107B (family with sequence similarity 107 member B)
- DHFR (dihydrofolate reductase)
- SFTPA2 (surfactant protein A2)
- POLR2A (RNA polymerase II subunit A)
- PLEKHA5 (pleckstrin homology domain containing A5)
- PMAIP1 (phorbol-12-myristate-13-acetate-induced protein 1)
- BTG1 (BTG anti-proliferation factor 1)
- RABGEF1 (RAB guanine nucleotide exchange factor 1)
- ADARB2 (adenosine deaminase RNA specific B2 (inactive))
- ANTXR1 (ANTXR cell adhesion molecule 1)
- RAB31 (RAB31, member RAS oncogene family)
- EZR (ezrin)
- GNAS (GNAS complex locus)
- SLC9A1 (solute carrier family 9 member A1)
